Gene set: Genes Changed In iSPNs Of 6 Mon HdhQ50 Vs HdhQ20 PMID32681824
Species: Mus musculus
Database: Enrichr library HDSigDB Mouse 2021
Study: PMID:32681824
Set type: gene signatures collected for Huntington's disease research
Resource: https://www.hdinhd.org/

Genes (172):
Abhd14b, Abhd8, Abtb2, Acot11, Acp2, Acsl6, Acyp1, Adck1, Ago3, Akirin1, Arhgap11a, Arl16, Armc7, Asb2, Atg5, Atp10d, B3glct, Bcan, Bcl2, Bhlhe40, Bhlhe41, Bmpr1b, Bnip3, Bud13, Carnmt1,
Cbfb, Ccdc184, Ccnd2, Cd9, Cdc42, Cenpq, Ciart, Cibar1, Cipc, Cirbp, Cln6, Cobl, Coprs, Coq10b, Crppa, Cry1, Dcakd, Dclk1, Ddx23, Ddx47, Dera, Dld, Dnajb5, Dock7, Dph1,
Elmo1, Ep300, Etfdh, Eya1, Fam76a, Fam98a, Fat3, Fmnl1, Fus, Ghitm, Gpcpd1, Gpn3, Gpr146, Hcn3, Heatr5a, Hif3a, Hlf, Hmga1, Hmgn2, Hmgn3, Hnrnpdl, Hnrnpk, Hspa9, Id4, Itpkc,
Kiss1r, Klf9, Kpna6, Lef1, Letm2, Lgals8, Lrp4, Lsm2, Med25, Memo1, Mib2, Mreg, Mtmr11, Mynn, Naa30, Nectin1, Nek6, Nr1d1, Nr1d2, Nudt12, Nudt4, Nus1, Opa3, P3h4, Pan2,
Patz1, Pcdhb7, Pdcd4, Pex2, Pfkfb3, Phyh, Pim1, Pkia, Plekhb1, Plk3, Pon2, Ppp1r12b, Ppp1r18, Ppp1r2, Psma1, Ptpra, Pwwp2a, Rad18, Rasl11b, Rbm3, Rgs19, Rtcb, S100b, S1pr1, Scnn1a,
Setd7, Sgpl1, Shisa5, Sik2, Sirt1, Slc25a15, Slc27a1, Slc7a2, Snapin, Snrnp48, Sorbs3, Spc24, Sphk2, Spsb1, Srrm3, Srsf3, Srsf5, Ssb, Stk36, Sub1, Tbc1d16, Tbc1d23, Tbccd1, Tcea2, Timm29,
Tm6sf1, Tmem198, Tmem42, Toe1, Tor1aip1, Tra2a, Trim56, Trim9, Trpv6, Ubash3b, Ube3a, Ubxn7, Usp10, Usp2, Vps4a, Wdfy2, Wdtc1, Wnk2, Xrcc2, Zcchc2, Zdhhc18, Zfhx2
